Gene list: BRD-K65814004_-666_MCF7_6.0_h_10.0_um
Species: Homo sapiens
Database: Harmonizome dataset LINCS L1000 CMAP Signatures of Differentially Expressed Genes for Small Molecules
Set type: small molecule perturbation
Association: gene-small molecule associations by differential expression of gene following small molecule perturbation
Measurement: gene expression by L1000 assay

Increased expression (49):
- 1060P11.3
- ADGRL2 (adhesion G protein-coupled receptor L2)
- AKAP8L (A-kinase anchoring protein 8 like)
- ALDH1A3 (aldehyde dehydrogenase 1 family member A3)
- AMIGO2 (adhesion molecule with Ig like domain 2)
- ANKRD10 (ankyrin repeat domain 10)
- ATP1B1 (ATPase Na+/K+ transporting subunit beta 1)
- C7 (complement C7)
- CAV1 (caveolin 1)
- CAV2 (caveolin 2)
- CCN2 (cellular communication network factor 2)
- CDKN1A (cyclin dependent kinase inhibitor 1A)
- CDKN1B (cyclin dependent kinase inhibitor 1B)
- CES1 (carboxylesterase 1)
- CLIP2 (CAP-Gly domain containing linker protein 2)
- COCH (cochlin)
- DDB2 (damage specific DNA binding protein 2)
- DDIT4 (DNA damage inducible transcript 4)
- DUSP4 (dual specificity phosphatase 4)
- DUSP5 (dual specificity phosphatase 5)
- FDXR (ferredoxin reductase)
- FHL2 (four and a half LIM domains 2)
- FOSL1 (FOS like 1, AP-1 transcription factor subunit)
- GADD45A (growth arrest and DNA damage inducible alpha)
- GCLC (glutamate-cysteine ligase catalytic subunit)
- GEM (GTP binding protein overexpressed in skeletal muscle)
- GJA1 (gap junction protein alpha 1)
- GPR87 (G protein-coupled receptor 87)
- GPX3 (glutathione peroxidase 3)
- HBEGF (heparin binding EGF like growth factor)
- HMOX1 (heme oxygenase 1)
- IER5 (immediate early response 5)
- KRT5 (keratin 5)
- LAMP3 (lysosome associated membrane protein 3)
- ME1 (malic enzyme 1)
- MGLL (monoglyceride lipase)
- MSMB (microseminoprotein beta)
- NOTCH1 (notch receptor 1)
- PDGFA (platelet derived growth factor subunit A)
- PHLDA1 (pleckstrin homology like domain family A member 1)
- PSMD2 (proteasome 26S subunit ubiquitin receptor, non-ATPase 2)
- RND3 (Rho family GTPase 3)
- RPS27L (ribosomal protein S27 like)
- RRAD (RRAD, Ras related glycolysis inhibitor and calcium channel regulator)
- RUNX3 (RUNX family transcription factor 3)
- SFN (stratifin)
- THSD7A (thrombospondin type 1 domain containing 7A)
- TUBB2A (tubulin beta 2A class IIa)
- ZMAT3 (zinc finger matrin-type 3)

Decreased expression (28):
ASS1, CD24, CDC25B, CHI3L1, CLEC5A, COL8A2, DUOX2, ERLIN1, FCGBP, GNAS, H2AC6, H2BC8, HHEX, HK2, HOOK2, IGFBP5, LDOC1, MT1F, MT1X, MYC, NEAT1, RRS1, S100P, SMAD1, SPINK1,
TCN1, TMEM243, TNFRSF11B
